Profiling P16Ink4A-Expressing Pancreatic Beta-Cells GSE76992 1
Mus musculus, Enrichr library RNAseq Automatic GEO Signatures Mouse

Study: GSE76992
Set type: genes differentially expressed between conditions of a GEO RNA-seq study

Up-regulated or higher (250):
1110032F04Rik, 2900026A02Rik, 4930518I15Rik, Abtb2, AC152063.15, Acsl3, Actn2, Adgrf5, Agpat4, Ahnak, Ahnak2, Akap12, Mak, Ankrd34b, Ap5b1, Arid3a, Arid4b, Arrdc4, Asap1, Asic2, Atosb, Bach1, Baiap2, Bcl2l11, Btbd17,
C130074G19Rik, Cavin3, Ccdc141, Ccnd1, Cd68, Cd81, Chst8, Cldn4, Clmn, Coro1c, Creb5, Crispld2, Dhcr24, Dhcr7, Dhrs3, Dlk1, Dll1, Dot1l, Dpysl3, Dusp14, Dusp16, Dzip1l, Efemp2, Eif2ak3, Eif4ebp1,
Ell, Epha2, Etnk2, Ets2, F3, Fhl2, Fhl3, Gab1, Gadd45a, Gcnt2, Gcnt4, Gdpgp1, Gli3, Gm10259, Gm10335, Gm11400, Gm17709, Gm21769, Gm43580, Gm6641, Gprc5c, Gpt2, H2-Q6, Helz2, Hrk,
Ifngr2, Ifnlr1, Igf2bp2, Inava, Insyn1, Itga6, Jdp2, Jup, Kcnk3, Klf7, Lars2, Lats2, Leng8, Lmo1, Lnx1, Loxl1, Lpin1, Lpin2, Lratd2, Lrrc15, Lrrc4, Lrrc8b, Lrtm2, Lss, Map1s,
Mapk6, Mapkbp1, Marchf11, Marveld2, Mfge8, Mfsd2a, Mmd2, Mob3b, Mthfd2, Muc20, Mvb12b, Mvd, Mycl, Myo1b, Myo7b, Nab1, Nab2, Neurl3, Nfatc2, Nfic, Nfkb2, Nhsl1, Nptx1, Nptx2, Ocln,
Pak6, Palld, Parm1, Pcsk9, Pde2a, Pdlim3, Pdlim7, Pdzrn3, Peg10, Pfkfb3, Pfkp, Phgdh, Pik3ip1, Pkp1, Plagl2, Plaur, Plec, Pnpla3, Pou3f4, Ppargc1a, Prag1, Prdm16, Mbp, Prkab2, Prmt2ip,
Ptpn23, Ptprg, Ptprk, Pvr, Pxdn, Ralgds, Rasgrp1, Rbms3, Rem2, Resf1, Rest, Rffl, Rfx5, Rgs11, Rhbdf1, Rhou, Rhox4a2, Rigi, RP23-179K7.3, S1pr2, Sack1c, Sbno2, Scarb1, Scarf2, Scd2,
Sdc4, Sel1l, Sema4b, Septin9, Serpina3i, Sertad4, Sesn2, Setd1b, Sfn, Sgms1, Spp1, Shb, Shisal1, Sidt2, Slc11a2, Slc16a6, Slc1a4, Slc1a5, Slc23a2, Slc26a1, Slc2a6, Slc6a20a, Slc7a1, Smoc1, Smo,
Snhg11, Snrnp70, Acat2, Sox9, Spaca6, Srxn1, Stat3, Stbd1, Stk40, Stox2, Stx11, Sun2, Synpo, Sytl2, Taf4b, Tbx6, Tet2, Tigd5, Tjp2, Tlcd1, Tlr2, Tmem43, Tnfrsf12a, Tnfrsf21, Lcp1,
Tpbg, Trib3, Tro, Trp53, Trp53bp2, Ttbk2, Tuft1, Ube2h, Ulk1, Usp36, Utp14b, Vash2, Vasp, Vcl, Vgf, Wdr1, Ypel4, Zbtb43, Zbtb46, Zcchc14, Zdhhc18, Zfp711, Zswim4, Zswim6, Zyx

Down-regulated or lower (250):
Rasgef1b, Gm15772, Gmnn, Errfi1, Lurap1, Lsmem1, Igf2, Rhox3a2, Vps45, Gm13835, Ncapd2, Myo3a, Gm14117, Tmsb15b2, Plch1, Mlh1, Taf7, Immp1l, Gm10039, Mtrf1, Cdc20, Rgs4, 2810025M15Rik, Tmem215, Hspa1b,
Zfp773, Dnajb1, Odad3, Cdkn2c, Etfbkmt, Tubb1, Klf2, Cenpo, Racgap1, Sgcz, Cenpn, Spc25, Pycard, Pnma1, Duxbl1, Vipr1, Dok7, Poli, Usp27x, Cx3cl1, Narf, Slc6a19, Apobec4, Gm13237, Arhgap24,
Ctnnbip1, Slitrk6, Tpx2, Cryl1, Lrriq3, Tcf19, Gm4724, Ccnb1, Rnf138rt1, Trpc4, Gm10306, Slc30a8, Riox2, Neurl1b, Mad2l1, Dcun1d3, Nrm, 4930470P17Rik, Cdk1, Sec22c, Zfp174, Slc2a2, Csrnp1, Rasd1, Smim5,
Ppia, Glod4, Klf4, Ripply3, Smim11, Net1, Nr1i2, Fos, Isl1, Mettl15, Akr1c19, Igfbp5, Trappc2b, Spice1, Hspa12a, Gm8752, Cryz, Pts, Oprm1, Dusp18, Cenpm, Ift38, Gem, Gcc1, Rnf227,
Kdm2b, Ppihl, Prim1, Nell1, Aox1, Nqo1, Mcm5, Egr2, Hspa1a, Btnl7-ps, Gm10110, Mlf1, Ncaph, Trpm5, Csnk2a1-ps3, Nfkbiz, Ankrd37, Spag5, Zc4h2, Bhlhe40, 2700049A03Rik, Irf2bp2, Mettl4, Sult1c2, Gm15459,
Pwwp4b, Dnaaf2, Dffb, Fosb, 2200002J24Rik, Nnat, Klf11, Cimip6, Pwwp4-ps, Plscr1, Cdca3, Krt17, Tsc22d1, Hpse, Rtkn2, Gm9795, Nupr1, Timeless, Ccdc117, Gm13233, B3gnt9, Col4a1, Rpp38, Vsnl1, Gm6206,
Cdkn3, Mcm4, Elovl4, Pagr1a, Cdc25b, Rps27rt, Mrnip, Oser1, Thbd, Sack1d, Npas4, Mgam, Kdr, Ccdc178, Gtf2b, Tob1, Pank1, Mns1, Pacc1, Eci3, Cchcr1, Pim1, Rgs3, Trim37, Akr1c13,
Wdr11, Fer1l6, Phf7, Rpl36a-ps2, Klf6, Pbk, Gm4875, Prdx4, Loxl2, Syt2, Mcm3, Phactr3, Asb18, Jun, Rpl17-ps10, St6gal1, Tmem35a, Hmgb2, Irs2, Krt80, Plscr4, Socs3, Bex1, Fbl-ps2, Kifc1,
Oas1c, Cdkn2d, Tiparp, Dynlt1a, Nacad, AC139131.1, Arhgef39, Ppp1r3d, Rps2-ps10, Rhox4a, Dact1, Gab3, Krt19, Gpr6, Tnfaip3, Wdr17, Dusp1, Umad1, Msh2, Ift70b, Slc39a8, Tent5c, St8sia1, Dars2, Lysmd1,
Ccnb2, Cdca5, Rpl22l1, Gm14150, Pigr, Brms1l, Fam217b, Cdc45, Rfc4, Vwa5b1, Gm45140, Chp2, Gtse1, Mcm7, Col14a1, Poc1b, Rnase4, Sik1, Gm15681, Egr1, Stmn1, Btg2, Nap1l5, Nr4a2, Gm6736
